Organism: Homo sapiens
Source: Harmonizome dataset LINCS L1000 CMAP Chemical Perturbation Consensus Signatures
Set type: small molecule perturbation
Association: gene-small molecule associations by differential expression of gene following small molecule perturbation
Measurement: gene expression by L1000 assay

Decreased expression (1):
- COG2 (component of oligomeric golgi complex 2)

Gene set: SA-90544
